Gene set: MCF7 M344 1ΜM 24H
Species: Homo sapiens
Database: Enrichr library Sciplex Drug Perturbation Signatures 2025
Set type: genes differentially expressed after treatment with a drug or compound
Resource: https://jaspar.elixir.no/

Up-regulated or higher (495):
GAB2, NT5C2, LITAF, TANC2, CCDC125, MYH9, RFX3, NR4A3, FOXP1, HIPK2, KIAA0513, ACSS3, KRT18, CD47, DPEP2, MARCKS, EEIG2, ARL6IP5, ALS2, RUNX1, NAALADL2, PLEKHA6, RAB10, KLHL5, ELOVL6,
GRN, STX5, DAND5, H3-3B, PARN, CTSD, S100A10, IFI6, CCDC57, CNNM4, SLC25A25, TOM1L2, EDN1, CLDN3, RPL37A, BACE2, FXYD3, UGDH, SOX4, ITPKC, EIF2AK3, THRB, ERRFI1, HMCN1, LDAH,
KYNU, DENND5A, NOL4L, IGFBP4, PTPRK, SPINT1, MUC16, ACTG1, APMAP, MAST4, SRSF11, NAV1, ADGRV1, GATAD1, TMEM154, CCT4, ALPK1, PRKAG1, MLLT3, CAPN8, SLC35D4, GNAI2, PGR, EP300, CDPF1,
TENM3, ERC1, SCD, MPP7, FOS, DSCAM, OSBPL9, AQP3, IGF1R, FLNA, RNF150, UBE4A, GNGT1, C1QTNF6, MYH14, HSH2D, ADGRG6, RBM47, MAML2, IRS1, ITGA2, SGPP1, RHPN2, SLC6A14, ADISSP,
SLC9A1, GTF2IRD1, FOXN3, PHF21A, ZNF337, HSPG2, PPIL3, VAV3, ACTR3, BMERB1, TIMP3, UBR1, ZMYND8, AHDC1, FOXO1, PKN1, TLK2, TACSTD2, TASP1, TUBA1A, MPP2, RERE, RERG, MED27, CCDC83,
NOS1AP, METRN, FOSL1, LGALS3BP, PTMA, RPL28, TPM1, TXNRD1, PCDHB16, ZNF91, STARD13, NEDD9, METAP2, CAV1, ERBB4, FILIP1L, MED13L, FHIT, SUMF1, BRWD3, SERINC5, PNKD, GREB1, CAMSAP2, JOSD2,
FTH1, BCL2, MXD1, KCNK6, CLU, EEF1A2, CYP24A1, SEMA3B, ISG20, CTNND1, MORN1, NRCAM, SNAPC1, ERC2, DEPDC5, COX6A1, TMSB10, LTBR, RAB6A, COX6C, FN1, ATOSA, AFTPH, SCD5, PRLR,
TRPS1, STARD10, ATP2B4, TMEM150C, BCAS4, CRACD, RNF13, NPY1R, MACC1, RNF24, PARD6B, KCNK15, KRT80, AVPI1, SCRN1, ROBO1, CLDN4, DNMBP, ARHGAP32, S100A14, PDCD4, IKZF2, TGFB2, JAK1, ARF4,
COL4A5, BAG1, HIF1A, PAPSS2, ZFP36L1, PALLD, SETD5, RUSC2, DCAF7, GLO1, KIAA1217, KRT10, RAB31, PDLIM5, ZBTB20, MUC1, COA1, KRT19, ZDHHC9, SLC12A6, SDC1, LOC112694756, NCOA7, TRAK1, AREG,
LAPTM4A, HSPB1, DDAH1, CSRP1, BCAS1, RDX, PFKP, SLC9A2, HIVEP3, ATP8A2, HCFC1R1, DIAPH2, LOC102724023, ENAH, BBX, MORF4L2, DSTN, MREG, ABL2, DST, CSTPP1, NFE2L2, NR4A1, NOVA1, TXNIP,
PERP, MSX2, RHOQ, ATP6V0E1, MDK, LDLR, INSR, PTGR1, KAZN, TPD52, MAPK10, VEZT, DSG2, VMP1, ENDOD1, CTSA, WIPF1, MGLL, RPL18A, TPM4, RPS3, PACS1, KCTD20, RIPOR3, CDC42,
DHCR24, PHLDA3, HDAC1, NHS, EGR1, TMED10, RIGI, ELAPOR1, PRR14L, ITGAV, MYC, PTPN12, FOSB, TNFRSF11B, TTC39A, PKIB, LGALS1, MINDY1, GPRC5A, RPL13A, HLA-A, EMP2, ACADVL, TMEM64, ATRNL1,
CCN5, ZNF217, SYT1, RPS21, KRT8, SMIM14, RHOC, DAD1, PBX1, WAC, SFTPA2, MIDEAS, MRTFA, RAB11FIP1, DLC1, RPL18, ATXN1, BMP5, CYP1B1, STAT6, PSMD8, MAP3K1, ANXA6, TRERF1, DYNC2H1,
ZFP36L2, EFNA5, CD9, QPRT, CHD7, THBS1, CLIC4, MBD5, GLCCI1, AGR2, HECW2, BICD1, RORA, MAPKAPK2, CMBL, MSI2, EPB41L1, ZKSCAN1, KDM5B, PRKCSH, SACK1B, ENPEP, SGCG, ERLIN2, TSLIG1,
PPL, ESRP1, POTEF, CDH18, TSC22D2, FER, NPC1, ARL8B, AK1, PRRT3, IGFBP5, NUFIP2, IER2, RTN4, IL17RC, STC2, DAAM1, BLNK, H4C8, ENO1, AUTS2, RNF7, PPM1E, TANK, RREB1,
CBX4, CASZ1, ORAI2, CTNNA3, LPP, COBLL1, MDM2, AP2B1, RASGRP1, CTSB, PJA2, KDM7A, UCP2, ABCC5, GLRA3, LTN1, NRIP1, EPS15, RPS7, STX12, B4GALT1, UBL3, ITGB4, TBC1D23, ZNF804B,
UBL4A, NVL, ACSF2, CTTNBP2NL, PLD3, PIP5K1A, NCAM2, SEMA3C, EGR3, TBC1D22A, YBX3, S100A11, IFT46, MTPN, CBR4, RPL35A, NECAB1, SEZ6L2, AHNAK, IFITM3, ABCA12, SLC38A1, TUFT1, RIMS2, TCF7L2,
LRRFIP2, LYPD6B, CLMN, NAV2, FNIP2, IFI27, ARID5B, CPA6, NFATC2, LRP1B, HOMER1, RAB29, AFF1, CDKN1B, VCL, IER3, LGALS3, TOP6BL, NUBPL, EFCAB14, TRPC1, ZFHX3, MYADM, KLF6, MTSS1,
CALCR, CDV3, NCOA3, ZSWIM6, H2AC6, SAMD12, SLC11A2, ASAH1, SREBF2, MUSK, KRT13, MICU1, MECOM, BCAS3, BASP1, SEMA3F, TSPAN15, IDH2, CSNK1A1, CPEB2, PABPC1, PRR11, LRSAM1, PER3, MYL12A,
YWHAZ, PHF21B, UBE2H, DLG5, MAP3K14, ADGRL1, BST2, ANK3, ITPRID2, RBMS2, IGSF1, SLC39A6, DUSP16, VAMP8, INVS, DHRS2, GAN, SPTSSB, LRP10, PTPN13

Down-regulated or lower (499):
FANCA, PPDPF, INO80D, QKI, RPS29, PPP2R5C, TRIO, ASF1B, WAPL, RGS6, SLC44A2, SDHA, EIF3B, MYO9A, CNKSR3, GPC6, EDF1, PLEC, MMS22L, RPL30, DCDC2, SMG7, TIAM1, SYCP2, BMPR2,
SQLE, CFDP1, PLCB1, PDE8A, RPS6KB1, HNRNPD, ANKRD17, HMGB1, PRRC2C, PRKCE, NFATC3, EPS15L1, GCN1, PIEZO1, APRT, ARHGAP11B, SPG11, BRD10, RBM39, LRIF1, GRB2, BMPR1A, EP400, METTL16, PRKCA,
GAPDH, GLE1, VPS72, VCP, BAZ1A, PTPRG, NOP58, PCBD2, RAP1GDS1, HSP90AB1, CNOT4, SENP6, ZFAND3, PIK3C2A, PPP1CA, HECTD4, YY1, PATJ, CHD1, FRYL, THSD4, VSIG10, NXNL2, NUP153, MARK3,
UBA2, COX8A, TRIM27, FBXL17, LCOR, TTC3, UACA, SYNE2, SPPL2A, SCUBE2, LDLRAD4, FANCI, PAN3, MIS18BP1, ANAPC16, MROH1, DHX9, KDM2A, PMEPA1, EHBP1, PSMA7, SRPK2, DIP2B, NARS2, DDX6,
SMARCC1, ZC3H18, WASHC5, PPP1R12B, PLCB4, MAN1A2, TACC3, GLG1, PANK2, PPP3CA, NDUFAF6, KDM3B, BMP7, ENSA, SPG7, PPFIA1, AVL9, PDS5B, TUBB4B, CMIP, CBX5, SRSF10, CSPP1, CUL3, MAN2A1,
CLASP1, GDI2, UBE2O, RBM15, EIF4G1, TMEM178B, OSBPL8, CA12, MAP4, ACLY, BSG, BIRC6, DOCK1, CCND1, HOMER2, PHACTR4, NSD2, TPR, GMDS, SLC25A1, ZZEF1, PKM, PITPNC1, SHROOM2, XPR1,
DNMT1, URI1, RPRD2, HSPA9, CYRIB, FRMD5, RAB22A, ERBB3, ASH1L, XPO1, MCM4, VTI1A, PLEKHA5, TSEN2, EEA1, FMN1, SPIDR, ETFA, PPM1G, INTS2, PLXDC2, SNTB2, SKA2, BRIP1, RSL1D1,
KDM6A, PRKRIP1, TPI1, LMNB1, MACF1, SIL1, VPS53, SIPA1L1, RFWD3, PTGES3, PCDH7, RAD9A, STK24, ALMS1, FNBP4, SLC25A5, DNM2, TPT1, PCSK6, USP34, CMC2, NHSL1, TMTC2, ELP2, TRIM28,
SULF2, APBB2, KIF13A, MAPK1, ZCCHC7, RABGAP1, TFF1, ASAP1, ILF3, TSC22D1, MAP3K3, MBTD1, BRCA2, NTN1, NPNT, SLC12A2, BRI3BP, NCAPG2, PKN2, TUBD1, KMT2A, LARGE1, ZNF148, WDR33, TBK1,
TRIM37, HERC1, CTNND2, JMJD1C, TMED3, UBR3, WDFY3, PI4KA, TOP1, CHD1L, GALNT10, FREM2, ZNF638, MAP7, MTHFD1L, HERC4, UNK, STK38, CLNS1A, PTPN1, MAPK14, NCAPD2, SMG6, ENOSF1, RPLP0,
CBFA2T2, ATAD2B, TRAPPC9, RNF130, SIPA1L3, HDGFL3, HNRNPUL1, NCOR1, PRRC2B, NINL, PARD3B, NOL11, MYO6, PPP6R3, PRIM2, VKORC1L1, PRPF6, AHCYL2, KAT6B, AGO2, ATXN7L1, NT5C3A, PICALM, AKAP13, NIN,
RBM14-RBM4, SEPTIN7, CELSR1, RNASE3, ATAD2, BAZ1B, ADARB1, NAA25, TRPM7, ST3GAL1, GNAQ, UBE3C, CDCA4, CCNY, ANKRD11, SMARCA4, ALCAM, STRBP, DDX46, LIMS1, MCCC2, ARHGAP24, ADD1, OSBPL2, KRIT1,
RPS11, NR2F2, CYBA, GPR137C, ADCY1, LLGL2, CAMKMT, TCF25, POLR2A, FBXO34, SMC5, FGF12, SCAI, EVL, MED13, ITFG1, IQANK1, PAFAH1B1, ESR1, OPA3, WWOX, SUPT16H, RNF216, TMEM87A, HECTD1,
PRKDC, ZHX3, KPNA1, PHGDH, CEP350, NUCKS1, MKI67, GANAB, MAST2, TUBA1B, BTBD9, FAM13B, GAPVD1, MYO5C, UBB, PPP1R21, TOP3A, DCXR, TASOR2, NRG3, VPS13B, PBRM1, CDR2, MACROD2, BPTF,
FAF1, RAD51C, RUFY1, MGMT, MRPL13, CENPP, TRIP12, SIN3A, TMEM245, TPX2, CANX, TMBIM6, NIPAL2, CSE1L, CALR, NUP160, DIP2C, RNGTT, CCSER1, WASF2, TRIM25, CUX1, GOLGA4, ATG7, STIL,
SNRNP70, NCOR2, TRIP11, CARMIL1, MAP4K3, NCOA1, GFRA1, SEC31A, PRKCZ, SHANK2, BRCA1, TBC1D5, SMG1, STXBP5, PARD3, TRRAP, EIF2AK1, MSH3, GATAD2B, ATXN2, BLTP1, HELZ, ECE1, PPP6R2, ATP9A,
SET, SPATS2, CHD6, IQGAP1, PTK2, RANBP17, USP32, PPP4R3A, PUM2, TGOLN2, SAPCD2, NSD1, CREBBP, MACROD1, UBE4B, CDC42BPB, SNRNP200, PDZRN3, MPHOSPH9, ARL15, ACSL3, AGO3, XPO4, TTF2, NFIB,
RCOR1, NAP1L1, VDAC2, SDK1, LRBA, PSMD6, PHPT1, PRPF3, ABR, HSP90AA1, PTPRA, EXOC6B, SNX13, DENND4A, CDK17, ELOF1, MGAT5, TRIM33, ACACA, PREX1, CPLANE1, TP53, APPBP2, ZBTB35, BAZ2B,
DNAJC5, HDLBP, ANKS1B, BTBD7, FBXW8, DHDDS, INPP4B, ECPAS, GIGYF2, DIDO1, ARTN, TJP1, MAPKAP1, SRRM2, THOC2, PPP1R13B, PPM1D, LRIG1, SLC25A29, AQR, SBNO1, CTCF, EPHA6, ARSD, PCNT,
P4HB, FZR1, MTCL2, RAB11FIP3, SSBP2, HCFC1, TAOK3, TAF3, DNAJC1, RPL23A, SLC24A3, TNRC18, AMZ1, PUS7, SEC11A, ZNRF3, AGAP1, RRP1B, JARID2, CHLSN, ANAPC5, NFAT5, ATRX, ELF2
